Set: LJP006 HME1 3H-ZSTK-474-10
Species: Homo sapiens
Database: Enrichr library LINCS L1000 Chem Pert
Set type: genes differentially expressed after treatment with a drug or compound
Resource: https://clue.io/

Up-regulated or higher (58):
ABHD4 AGR2 ARID5B ATF3 ATM BTG1 CA12 CBR3 CCNG2 CD24 CD44 CDKN1B CENPU CHIC2 CPS1 CYP1B1 DIAPH2 DUSP6 EGR1 FOSB FOXG1 HBP1 HMGB2 HSPA6 IFI44L
IFI6 IFITM1 KDM3A KLF2 KLF5 KRT81 LETMD1 LRRC17 MECOM MPPED2 MYO6 NBR1 NFKBIA NUPR1 OPN3 PAN2 PDCD4 PLCB4 PLPP3 PNRC1 RNASE4 SCD5 SEMA3C SLC7A7 TGFBI
TMT1A TNFAIP3 TNFSF10 TSC22D1 TSC22D3 TSPAN31 ZNF277 ZNF451

Down-regulated or lower (46):
MAT2A TF SLC20A1 BEX4 JMJD6 NOP16 OAT EIF1AX FHL1 TACC1 HSPA1A IKZF1 SNAP25 ENPP2 ADIRF ACTN1 CDC25A LOC283683 LAPTM4B SIVA1 RBP1 AQP3 RAD51C GNAS SRSF2
PTGDS PDGFA TMEM70 EIF5 PCSK1N NOP2 DDIT4 NXN FASTKD5 FEN1 RRS1 HSPA2 PXDC1 MT1F CCND1 PFKFB3 NID1 COL6A2 CCNE2 YTHDF1 SLC5A6
